# BRD-K35716340_-666_HA1E_6.0_h_12.0_um

Organism: Homo sapiens
Source: Harmonizome dataset LINCS L1000 CMAP Signatures of Differentially Expressed Genes for Small Molecules
Set type: small molecule perturbation
Association: gene-small molecule associations by differential expression of gene following small molecule perturbation
Measurement: gene expression by L1000 assay

Increased expression (52):
CCND2 ABHD6 MKNK1 MMP9 SOX11 PON3 LMO3 FN1 TYROBP ARNT2 HSPA6 CD52 PLA2G4A S100A9 S100A8 CA2 HLA-DQB1 PTGS1 HERPUD1 SIRPA PSMF1 TRIB3 CXCL9 OBSL1 GRB7
TRD ZNF395 SERPINA1 CTSZ SLC27A3 RGCC SNX13 RAPGEF5 MYO1B RARRES2 MYO6 CEACAM6 CD40 DYNLT3 PPP1R3C CD24 FGFR3 KCTD12 SERPING1 RCBTB2 SLCO3A1 PLAAT4 BGN GFOD1 1060P11.3
ARHGDIB XIST

Decreased expression (62):
DDX17, IMPDH2, ATP1B1, PIK3R1, PDGFRL, SFN, SMAD3, PCP4, GPM6B, PCM1, PKN2, AKAP12, MATN2, KDELR3, TNPO1, SACS, UBE2S, RRAGD, ASCC3, TIPARP, NFIB, SLC26A2, TCIM, HOXC6, CDC20,
F2RL1, ZCCHC24, RAD51C, APOD, RHOQ, SIX1, TFPI, GPR137B, BACE2, UGCG, HMG20B, ANO10, SLC39A6, CSRP1, DLC1, HOXA5, SRPX, TFF3, PIR, ZBTB20, TBC1D4, GMDS, GULP1, ABHD2, ECI2,
NRIP1, SLIT2, STAT3, TTC3, TFF1, MT1X, PFN2, NKX3-1, LTBP3, DICER1, FOLR1, BBX
